Organism: Homo sapiens
Source: Enrichr library Proteomics Drug Atlas 2023
Set type: proteins whose abundance changes after treatment with a compound
Resource: https://www.nature.com/articles/s41587-022-01539-0

Up-regulated or higher (143):
ACVR1B, ADCY9, ADIPOR1, AHR, ALDH3B1, ALG11, AMMECR1L, AMPD1, ANKRD36C, AREG, ARL4A, ASAP2, ASTE1, AXIN2, AXL, B3GALNT1, BRD8, BTBD3, CCN2, CDC50A, CDK10, CEP128, CLASP2, CLCN2, CMTM6,
CNTNAP3, COL13A1, CPN1, CRIM1, CTSL, CYBRD1, DCLRE1B, DENND3, DGKE, DGKH, DHDDS, DIP2C, ENGASE, EPM2AIP1, EXTL2, F2RL1, FAM110C, FAM199X, FCHO1, GEN1, GMCL2, GNAZ, GRHL1, HFE, HSPBAP1,
ICAM5, IGSF8, KCTD18, KHNYN, KIFC3, KMT2B, KSR2, LETMD1, MBLAC2, MMP15, MRM2, MRPL34, MRPL35, MRPS26, MT1E, MT1X, MT2A, MTRES1, MYBL2, MYH2, MYORG, NHSL1, NR1D2, NT5E, NUS1,
ONECUT2, OSBPL7, PCDH1, PDCD7, PDZD11, PEMT, PET100, PGPEP1, PHLDB3, PHLPP2, PIGL, PLAU, PLEK, PLEKHG4, PLEKHN1, PLIN2, PLXND1, PRKRIP1, PRMT2, PRR36, PTGES, RAET1G, RBPJL, RETREG2, RETSAT,
RFLNB, RGS12, RIOX1, SDCCAG8, SEC11C, SEMA3C, SEMA6B, SIRT2, SLC25A21, SLC30A1, SLC41A3, SLC43A2, SLC5A3, SP110, SUCO, SUPT3H, TAF1A, TGFBR1, THEMIS2, TIPE1, TMC4, TMEM135, TMEM223, TMEM41B, TNFSF9,
TNS2, TOMM40L, TOP1MT, TTC31, TTLL4, UGCG, USP31, UVRAG, WNK2, ZBTB7B, ZC3H10, ZC3H12C, ZKSCAN8, ZNF335, ZNF397, ZNF444, ZNF771, ZRANB1

Down-regulated or lower (146):
ABAT, ABHD17C, ACTR3B, ADM, AKAP12, AKT1S1, ALMS1, APOL2, ARHGEF10L, ATP5PF, ATP6V1F, BAG4, BCL10, BID, BRCA2, BRK1, CALCOCO1, CASKIN1, CCDC91, CDC14A, CDC42EP2, CDC42EP3, CDC42SE2, CDKAL1, CELSR3,
CERS4, CISD1, COMMD3, COMMD6, COQ9, CYB5A, CYLD, CYP4F22, DBI, DESI2, DPY19L1, DPY19L4, DPY30, DTD2, EIF4EBP2, EYS, FADS1, FAN1, FDFT1, FLCN, FNTB, GLDC, GLRX, GLRX5, GRAMD1A,
HAS3, HLA-F, HMGCR, HMGCS1, IFI30, IGF1R, IRF2, ITGB2, KAT14, KCTD12, LAMA3, LCORL, LENG9, LMBR1, LTBP3, MAPKAPK5, MARCHF7, MED22, MID1IP1, MIEN1, MSMO1, MYL9, NFYB, NMI, NUCB1,
OSMR, PAIP2, PANK3, PCMTD2, PDE2A, PDGFRL, PEX5, PFDN5, PIK3AP1, PKMYT1, POLR2I, PPM1L, PPP1R2, PRKX, PTPRE, PTRHD1, RASGRP2, RASSF3, RBM15B, REEP3, RGS19, RIPK4, RNF126, RNF13, RNF130,
RNF145, RPE, SAYSD1, SETD5, SGCE, SGMS1, SIGIRR, SIRT3, SLC12A8, SLC1A3, SLC25A46, SLC39A10, SLC6A6, SNTB1, SQLE, SRGAP3, TCIRG1, TDRKH, TESK1, TFAP4, TINAGL1, TLE1, TMEM222, TMTC2, TMX2,
TNFRSF21, TNK2, TNNI3K, TOB2, TOMM5, TPM2, TPM3, TPM4, TTLL5, UBE2C, UBE2J2, UBE2W, USP30, WNT16, YAP1, ZBTB3, ZNF658, ZNF689, ZNF729, ZNF799, ZNF888

Gene list: MF63
